Organism: Homo sapiens
Source: Harmonizome dataset LINCS L1000 CMAP Signatures of Differentially Expressed Genes for Small Molecules
Set type: small molecule perturbation
Association: gene-small molecule associations by differential expression of gene following small molecule perturbation
Measurement: gene expression by L1000 assay

Increased expression (35):
C5AR1 TIMP1 LTF EIF2S3 TBX2 PTGDS F13A1 AQP9 1060P11.3 PPID NAV3 CA12 EREG VCAN LEPR AGT TGIF1 NR2F1 TPM4 ZEB2 CLU SOX9 RELN PKN2 CST3
SPAG4 SERPINA1 THAP11 ATP2B1 AREG MET FPR1 TLR4 GSTK1 PLK2

Decreased expression (39):
- ZW10 (zw10 kinetochore protein)
- MALL (mal, T cell differentiation protein like)
- AKAP13 (A-kinase anchoring protein 13)
- CHN1 (chimerin 1)
- MSMB (microseminoprotein beta)
- HLA-DQA1 (major histocompatibility complex, class II, DQ alpha 1)
- CLEC2B (C-type lectin domain family 2 member B)
- MFAP2 (microfibril associated protein 2)
- DPYSL3 (dihydropyrimidinase like 3)
- NEDD9 (neural precursor cell expressed, developmentally down-regulated 9)
- H4C3 (H4 clustered histone 3)
- GATA3 (GATA binding protein 3)
- TUBB2A (tubulin beta 2A class IIa)
- MMP10 (matrix metallopeptidase 10)
- IDH1 (isocitrate dehydrogenase (NADP(+)) 1)
- GABRP (gamma-aminobutyric acid type A receptor subunit pi)
- COG7 (component of oligomeric golgi complex 7)
- TUBA1A (tubulin alpha 1a)
- MMP1 (matrix metallopeptidase 1)
- CXCL14 (C-X-C motif chemokine ligand 14)
- CD55 (CD55 molecule (Cromer blood group))
- PLEKHM1 (pleckstrin homology and RUN domain containing M1)
- A2M (alpha-2-macroglobulin)
- NFATC3 (nuclear factor of activated T cells 3)
- NQO2 (N-ribosyldihydronicotinamide:quinone dehydrogenase 2)
- ACP3 (acid phosphatase 3)
- WWTR1 (WW domain containing transcription regulator 1)
- GNPTAB (N-acetylglucosamine-1-phosphate transferase subunits alpha and beta)
- FXYD3 (FXYD domain containing ion transport regulator 3)
- SRPX (sushi repeat containing protein X-linked)
- AQP3 (aquaporin 3 (Gill blood group))
- MTERF3 (mitochondrial transcription termination factor 3)
- PROM1 (prominin 1)
- LAPTM4B (lysosomal protein transmembrane 4 beta)
- NLRP2 (NLR family pyrin domain containing 2)
- LPCAT1 (lysophosphatidylcholine acyltransferase 1)
- CYP4B1 (cytochrome P450 family 4 subfamily B member 1)
- TNFSF10 (TNF superfamily member 10)
- TCIM (transcriptional and immune response regulator)

Set: BRD-K78431006_crizotinib_SKBR3_24_h_1.11_um
